Organism: Homo sapiens
Source: Harmonizome dataset LINCS L1000 CMAP CRISPR Knockout Consensus Signatures
Set type: gene perturbation
Association: gene-gene associations by differential expression of gene A following perturbation of gene B
Measurement: gene expression by L1000 assay

Increased expression (250):
FIS1, CXCL13, IFI6, SPINK1, LY96, KRT14, FCGBP, LSM5, HTRA1, IFIT1, ADIRF, GNG11, IFI27, HOPX, CA12, ISG15, IGFBP6, JCHAIN, GPX1, PLA2G2A, C1orf54, TNNT1, AOC1, RABAC1, TAX1BP3,
IFIT3, ARPC1A, ASS1, MDK, SNAI2, UPP1, SLC26A3, FABP4, ALOX5AP, SPINK4, RSAD2, PI3, MBOAT7, ZNHIT1, C1QA, CAPZA2, SPON2, FKBP11, CRYAB, FTH1, ASNS, LCN2, UQCR11, ANXA4, NDUFA3,
MUC2, RPS27L, AKR7A2, SST, ZG16, AREG, AKR1B10, COXFA4L2, XIC, GPR137B, HPGD, LSM1, S100A10, CLCA4, CTSD, PLK1, TAGLN2, GUK1, C1QB, SFRP4, AKAP12, HPGDS, SRI, BEX3, SSR4,
KRT13, GALNT1, DCN, STAT3, DNAJB9, FABP5, IFI35, AK1, NNMT, MT1X, EIF5A, MXRA7, CLCA1, C1S, BBLN, GJA1, RBM34, CEACAM7, C1R, CXCL2, ID3, KLK10, HIGD1A, RTP4, LYPD1,
MEOX2, MS4A4A, TP53I3, ATF3, EEF1A2, PCOLCE2, RGS1, KDSR, IL18, ATP5MF, MS4A12, PPIC, ID4, NDUFB2, PLAAT4, BUD31, MRPS12, UBE2M, ATOX1, MARCHF2, MIR22HG, IL1RN, HERC6, CLEC3B, WTAP,
BET1, NDUFB7, AK4, DDX60, PNMA1, SPON1, COX7A2, FXYD3, CRK, PLGRKT, SAMSN1, LYRM4, UQCRQ, RNASE6, IFITM1, PCK1, MAFF, WDR7, TGFB3, NUTF2, PFDN4, ARPC1B, DEFB1, CFB, IFI44L,
SFN, IFIT5, STK17A, TOX, SH3BGRL3, POLDIP2, CHAC1, HMOX1, SPARCL1, FBXO11, OGN, SEC24A, ACOT9, REEP5, UBE2L6, ETHE1, CLTB, AP2S1, RGCC, H2BC5, SNRPD2, TNFAIP8, PLVAP, SLPI, KLF10,
RFK, RARRES2, CA2, CHIC2, COA3, STX8, TXLNA, GNG10, BSG, RAB9A, PDLIM1, RALA, PTP4A1, OPTN, TRAPPC6A, F2RL1, PALLD, DSTN, CD52, NXT2, COX7B, STAB1, IER5, CIAO2B, SLN,
IFITM3, XAF1, SCRG1, CDKN1A, THBS1, PDZD2, EGR2, CA4, IFITM2, HTR2B, TICAM1, ISLR, NOTCH1, ATP6V1F, WT1, TSPO, PRDX4, PPP1CA, CD93, JAM3, TP53TG1, PTN, CAV1, UGT2B17, MPC2,
COX7A1, SMARCD3, TAF10, DUSP5, ACP5, E2F2, RNASE1, RAMP1, RPP40, GCG, HINT1, SOWAHC, UBE2S, COL6A2, RPL36, SMPDL3A, IL6R, PARP12, MRPS18A, PDZK1IP1, AP3S1, OASL, MGST3, GM2A, PNMA2

Decreased expression (250):
SSBP2, HS2ST1, EPCAM, BMP4, CADM1, LYZ, MAP7, APOA2, PPM1H, FARP1, PBX3, NUDT9, PNN, PAN2, LGR5, HBB, LMO3, PCP4, SOX9, SRPRA, VLDLR, PROM1, DCLK1, IPO13, CYP1B1,
NPM3, SPOCK1, HNRNPA3, STC1, TSPYL5, TACSTD2, SEC14L1, TNC, ADCY1, KDM5D, AHSG, CTBP2, EXPH5, ADGRL2, KAZN, SVIL, ENTREP1, IGFBP5, SMARCC2, POSTN, ZBTB18, NFATC3, PTK2, SYBU, ST6GALNAC5,
NEBL, LRP4, PCDH9, SORBS2, ARGLU1, RPS4Y1, LTF, RNF43, CDK5RAP3, UPF3A, CXADR, BCLAF1, FGF13, LUC7L3, SRSF11, SRSF7, KIF14, WWOX, CACNA1D, QPCT, SORL1, DGKD, PKP4, CAMKK2, CNPY3,
GAD1, PER3, ATP8A1, ANP32A, RAB25, DKK1, SERINC5, ESRP1, CHRNA3, MKNK2, HNRNPA1, MAL, MLEC, GNA14, APOA1, DMD, OSBPL10, SRSF4, SNX1, PPL, APOD, FZD6, TRPS1, ADIPOR2, LRIG1,
LEF1, CDS1, EIF4B, MYO5C, ZC3H11A, AKAP1, GCA, SRSF1, APOH, DHFR, SLC15A2, MAN1A1, CYP2E1, PNISR, ARID1A, GDF15, DHCR24, GPC3, SMARCA1, HOMER2, IRS1, CSGALNACT1, SFTPC, CASK, ARG2,
H1-0, AFF1, GRHL2, SNAP25, MCCC2, SFRP1, TFDP1, RGL2, UBR5, PSPC1, CROCCP2, FKBP5, DMXL2, INPP5A, ATAD2, CYP26A1, FADS1, CYP4F3, MAPK13, RAPSN, MARCO, MSH2, DDAH1, SIM2, CLDN3,
FUBP1, SCGB1A1, TGFBI, LIG1, NASP, AZIN1, APLP2, UGT2B28, ANXA5, ARNT2, PXN, MELK, KCTD14, CCL2, RSRP1, NKTR, CS, HNRNPA2B1, GLUL, NUSAP1, RAB20, SNTB1, INSR, RAB3B, RSRC2,
SEPTIN2, MANSC1, MYB, NCALD, EDRF1, PLCB4, KYNU, ZHX2, HPD, NBPF10, LY75, RERE, PHIP, NPY, CCKBR, NFE2L3, DLK1, SERPINA1, HNRNPDL, NPC1, SERPIND1, CERS6, SUOX, P4HTM, PTBP2,
ALOX5, DNAJA3, SCRIB, PTDSS1, CD55, PSD3, ASAP1, MEIS2, CLDN1, SUN1, CELSR1, TIMELESS, PPP3CA, DEPTOR, MBNL1, RALB, JPT2, KIF15, LPIN1, RDX, BAZ2B, KHDC4, CPSF1, NR2F2, E2F8,
SLC35E2B, OR51E2, MACROH2A1, ALB, FRY, F5, SLC19A1, IL27RA, EML4, ACAT2, IL6ST, NUCLEOLIN, GPC4, RGN, TMC6, PRC1, SF3B1, PAM, NCAPD3, PILRB, ITIH2, PAIP2B, ADCY9, DHCR7, MGAM

Set: ACHE
acetylcholinesterase (Yt blood group). Acetylcholinesterase hydrolyzes the neurotransmitter, acetylcholine at neuromuscular junctions and brain cholinergic synapses, and thus terminates signal transmission. It is also found on the red blood cell membranes, where it constitutes the Yt blood group antigen. Acetylcholinesterase exists in multiple molecular forms which possess similar catalytic properties, but differ in their oligomeric assembly and mode of cell attachment to the cell surface. It is encoded by the single ACHE gene, and the structural diversity in the gene products arises from alternative mRNA splicing, and post-translational associations of catalytic and structural subunits. The major form of acetylcholinesterase found in brain, muscle and other tissues is the hydrophilic species, which forms disulfide-linked oligomers with collagenous, or lipid-containing structural subunits. The other, alternatively spliced form, expressed primarily in the erythroid tissues, differs at the C-terminal end, and contains a cleavable hydrophobic peptide with a GPI-anchor site. It associates with the membranes through the phosphoinositide (PI) moieties added post-translationally. [provided by RefSeq, Jul 2008] (NCBI Entrez Gene Database, 43)
Link: https://ncbi.nlm.nih.gov/gene/43
